Organism: Homo sapiens
Source: Enrichr library RummaGEO DrugPerturbations 2025
Set type: genes differentially expressed after treatment with a drug or compound
Resource: https://rummageo.com/

Up-regulated or higher (1536):
RAPH1, SLC60A1, ERCC6, SLC22A5, CNNM4, SPATA20, PSORS1C1, F8A2, FXYD3, TXNRD3, BICDL2, TSTD1, SNCG, NHLH1, MIGA2, AGAP6, PTPRE, KIF7, IL1R1, TMEM267, NPRL2, SEMA3F, ZG16B, HSF4, ABAT,
TMEM217B, CAMLG, GARS1, MLPH, LIMK2, GBA1, SMIM29, NIPAL3, SSH3, AMOTL1, GOLM2, MSMO1, GLI4, ATP2B1, MPRIP, AMN, EIF1AD, ZDHHC16, GLRX, WWC3, MROH1, NPIPB15, NFE2L3, NBDY, MFAP3L,
CDH2, IPPK, CLIC3, MUC20, IDH1, RNF215, ABHD11, DIPK1A, CAPN2, DALRD3, GRB10, TEAD1, MITF, ANKRD1, SGF29, ACTL10, GABARAP, ATG9B, FAM131A, HTRA3, EOLA2, QSOX1, GGTLC1, CDH19, TRIM4,
FSTL4, PSG8, PTGR1, NPC2, ZHX2, PHYKPL, FUT1, PPIC, FAM120AOS, BCAR3, POFUT2, IGDCC3, EIF3F, BORCS7, CLU, PLCXD2, CNOT12, TSNAX, GLS2, EYA4, SLC16A12, ADAM9, PAMR1, HEXA, CES4A,
BICDL1, SERF2, SH3GLB2, ZNF446, TMEM230, ARHGAP18, HHIPL2, RAB15, C1orf116, H2BC15, ACCS, ANKRD13A, VSIR, TENT5A, RNF146, INSIG1, ZNF704, TAF13, FRS2, NOMO2, CAMK2G, P2RY2, FHIP2A, MARCHF4, CAPN8,
IFI27L2, CARD11, VASN, FSTL5, TMEM116, SREBF2, LRRN1, THBD, RAB5A, CFAP44, FLNB, H2BC21, KCNC3, CREB3L2, ARF4, RALGAPB, SESN1, TMEM144, RETSAT, RPS6KL1, ZDBF2, SPIRE2, AQP3, CTSL, PAX6,
ACAA1, ECHDC2, COG5, SEC24D, HPS5, WNT4, ARSA, RPH3A, COX14, USP43, IDUA, CITED2, RAB21, ALDH6A1, SRD5A3, TMEM150A, SERINC1, CHMP4C, UBLCP1, STYK1, PRKD2, CPTP, FAM222B, PLPP1, VILL,
TNS4, TGOLN2, STK38L, RNF225, TMEM164, MYO15B, GALC, RHPN1, SLC30A5, CHPF, ALS2CL, DNPEP, SNX12, P2RY6, CRYBG3, PTPN1, NRCAM, BRWD1, SCARB2, CBARP, ALDH1A3, ZFYVE21, CNGB1, SIK3, ERBB2,
PURA, SRGAP1, LAMC1, PPL, HOOK3, ZNF580, ARHGEF6, DNAJB14, RAB36, PANK3, GPR160, UCK1, CALU, SBDS, CAPN5, OLR1, PPARG, MANBA, PCLO, GREP1, PCCB, ZNF425, LCOR, TM9SF3, SPATA6L,
GSTM1, KLHL35, SSTR5, LDLRAD1, RETREG1, INHBB, CYB5D2, TRIML2, DMAP1, DOCK8, GRN, C6orf120, LMNB2, SAMD12, L3MBTL2, ADGRL2, TOR1AIP2, OSTF1, TAPBPL, MTR, OVOL1, SIPA1L1, NAMPT, PPT2, PNPLA2,
EEF2, RNF141, RHOV, PRKCE, ANTXR2, BBOF1, ZNF394, ARHGAP27, MGST1, MINK1, PRRG1, ASNS, GSTM4, CCDC146, SZT2, SGPL1, KLHL42, KCNK5, CXXC5, FDFT1, AP1S3, PAPPA, SIM2, TPD52L2, TMED4,
C6orf15, H2AC6, DNAAF8, VIPR1, PDLIM5, KATNIP, NDEL1, CAPN14, GPLD1, AMFR, LACC1, PJA2, TIPARP, SEMA3C, OVCH2, TACSTD2, DCUN1D4, GSTK1, ZNF746, HS6ST1, DOP1A, TCTA, TMEM127, SESN2, HMGCR,
CTSH, PARD6A, GARIN1A, ENOSF1, ERMARD, FOSB, SEMA4C, DRC7, DTX4, AHR, ELOVL7, PRKAG2, SLC25A36, CRYBG2, SPECC1, QPCTL, MEF2C, ANKRD24, NBEAL1, ANO1, DAB2, SLC31A2, SASH1, SMPD3, PID1,
CDH22, SLC46A3, PRNP, DNAJB9, GOLGA3, GOLM1, VMA22, SULT1C4, SLC4A11, TOM1L2, ZSWIM8, CPXM1, MISP, INO80B, TRIP12, TCEAL4, SYNPO, CTSA, LRCH4, IL3RA, PLPP5, FAM234A, B4GALT4, MYLK, ATP6AP2,
PNKD, SHPRH, ALDH1A1, GK5, DGAT2, RNF170, NT5E, PI3, SBNO1, SLX4IP, VPS13B, SIDT2, GSTM3, TSPAN3, PURB, MED29, MYH15, CYP2J2, PIKFYVE, FNDC10, DIS3, TCTN1, MBNL2, RO60, TRPT1,
TMEM25, ZBTB3, ABCA12, SCARF1, SLC25A12, DNAJC5, METTL16, PPM1L, AKT3, BTBD2, PLSCR3, OCIAD1, PTAR1, LRRC14, KHDC4, AP5S1, FMO5, MBTPS1, FRMD3, GMPR2, RXRA, ARHGEF17, SIAH2, ARFGEF1, ZDHHC8,
KAT6B, ZNF226, ARHGAP8, PPP1R3D, LENG8, MCCC2, TLCD1, CYB5R2, SPG7, CRISPLD2, FTCD, ADAMTSL4, PANK2, CIRBP, KDM7A, GGT7, TCF7L1, HILPDA, SQLE, ARRB1, SLC5A6, H2BC5, TSPAN1, RIN2, SDCCAG8,
SYNE4, CYP2A6, NKTR, CLCN6, PHAF1, PDZK1IP1, HSD17B2, TRMT44, BPIFB1, KITLG, JPH2, CRTAP, BCL2L1, PPP1R12B, CCND1, CLHC1, EBF2, DENND2D, CDS2, AAK1, TCAF2, SPDEF, ZXDB, EGLN3, MYO1B,
BRK1, AOPEP, NRK, PLPPR2, SLC46A1, EGLN1, PATJ, IDH3G, PPAN-P2RY11, HEMK1, MBOAT2, ADPRH, SAMD8, TTLL3, F8A3, ZNF319, CFAP157, CSAD, CMKLR2, CRBN, LAMA4, SLC26A1, VGLL1, SYTL2, NABP1,
SFTPA2, CLEC1A, MAPK11, CENATAC, VWA7, CYYR1, SPTBN1, N4BP1, PCIF1, KCNRG, SLC29A3, TRIM66, PCYT2, FAM228B, ZNF517, WDR5B, LIAS, CDKN2B, NICN1, IL6R, EPGN, NT5C2, SNX19, ACP3, ATP7A,
HEG1, UCP2, TM2D3, RMP64, IDI1, MMAB, NDUFB5, TSEN2, STK4, OSBP, RBMS1, SYTL1, SERPINB7, CGN, OVCA2, ST3GAL1, SEMA5A, FUT9, NDFIP1, CES3, ARL4C, NCEH1, ZDHHC24, MGAM, BCAM,
IL17RE, ERP29, PPOX, AFAP1L2, SC5D, ARHGEF10L, ZNF652, GPR135, MRNIP, TLCD5, CPAMD8, ENTPD3, FGF5, RNF144B, FAM162A, GABARAPL1, DHDDS, NR2F2, TGM2, XPNPEP3, PBXIP1, ARAP1, GNLY, SLC6A14, DENND6B,
XBP1, TMEM106B, TMEM134, OFD1, COQ4, ZBED6, CCSER1, KIFC2, TMC1, NAPSA, SGMS1, ORMDL1, ATM, TMEM63C, RSAD1, ACTG1, KISS1, TRAPPC14, ABCA4, RASA2, FXYD4, TM7SF2, SUFU, CASTOR1, LAMA5,
ACSL4, C1D, SYNGAP1, CDPF1, CD36, TAS1R3, U2AF1L4, NPIPB13, NFKBIZ, PLEKHS1, REX1BD, KLK5, PEX16, ADIRF, CASD1, TCEAL6, WDR45, ZNHIT6, MAP1B, SP6, LRRC4B, INPPL1, PLPP3, C15orf40, ZRSR2,
TBC1D17, CAMK2D, CST4, PLD3, ITM2B, RAB22A, HOPX, ARHGAP23, ORAI3, XDH, PEA15, LRRC27, TSPAN2, AFF4, ATG14, SLC9A2, TMEM179B, ZXDC, ZNF337, SHANK2, SEMA3B, SEC22B, KAT14, SEMA4G, TMEM9B,
SLC2A6, XPO4, PGAP3, PAPSS2, BTG2, SORCS2, CSF2RA, RSPH3, CFAP57, TSPYL1, SLTM, ABCC3, SPTBN2, RPGRIP1L, MFAP5, SH3TC1, ZBED2, WDR83OS, MOCS3, STXBP6, CES2, SLC25A6, PDCD4, PTGES2, INAVA,
ZNFX1, BCKDHB, GRAMD2A, CDC42BPG, ZC3H10, SCART1, FERMT2, AP1M2, SERPINE1, SLC16A2, CYP4F3, PYCR3, SQOR, RPAIN, RPS6KA2, UBE2Z, ZNF682, NPRL3, ADAT1, KIAA0319L, ARFRP1, TFRC, CAMTA2, H2AC11, PCDH1,
MROH2A, CIAO1, NCSTN, HOOK2, H1-2, DGKA, RASSF3, WDR6, FBXO32, ASCC1, ALDH3B2, STAG3, TMEM40, BCAS1, ST3GAL4, ATP6V1G1, HS2ST1, SLC35F5, FOSL2, REEP5, FBXL13, PCDH9, SLC30A1, EBF3, NAA25,
RASAL2, LRP11, GNG12, LMBR1, RNF187, PTK2B, CD163L1, RUNDC3A, DNAH2, HEATR5B, BCL2L11, DIP2B, DAPK3, ERG28, PRKAR2B, TMEM219, DAG1, VCPIP1, SCCPDH, CHD6, F3, IFNE, ATOX1, PCYOX1, ZNF276,
SYVN1, EPM2AIP1, TMEM198, DOK7, ABHD16A, PGPEP1, GALNS, TMEM165, RND2, ZBTB37, MUC1, NEK9, MRPL46, PIGP, SMPD2, OCEL1, TTLL11, PLEKHF2, TMC4, TMEM52B, GFPT1, RNF7, CCNL2, THG1L, ATP2B4,
PIP4K2C, MTFR1L, DDX49, RAPGEF3, ATP1B1, INO80D, PRXL2A, LAMP1, GPC1, FSTL1, CDC42SE2, BCL6, INPP4A, ZFYVE28, PRSS8, SLC39A7, MACF1, CYP4F12, COL12A1, NEDD4L, CSTB, CD82, ACY1, FSCN2, EXT1,
ZNF469, PGCKA1, SPRY2, ZDHHC9, FAM13A, ATP6V1H, SKIL, VPS26B, SPIN2B, CPT1B, SLC9C1, FAM161B, TAS2R30, TMBIM1, PABPC1L, NR1H3, SRD5A1, DPM3, SGSM1, ARRDC1, OSER1, INPP5B, TCEAL1, LIAT1, CST3,
SPAG4, ABCC1, DLL4, TRIM29, ARL16, SLC2A1, GJB5, LEPROT, PCDH7, EFEMP1, TMEM139, ACTR3C, ELF5, LTB4R2, MOSPD1, SGSH, THSD4, DNAJB2, BAIAP2, CFAP251, LPIN1, MTARC1, CAPN7, GLMP, RBMS2,
MCCC1, TRPC6, SYNJ2, PCDHB4, CYBRD1, PRELP, LSMEM1, TRIM58, E2F3, DOK3, ZNF436, DHRS2, RPLP0, PTCH2, ARHGAP9, MRPL43, ARFIP2, CRIM1, POLL, GALNT10, ARRDC3, CLN5, TMEM59, TMEM245, ADAM17,
APBB2, BORCS8, ATP6V1F, GGT6, HDAC10, HSBP1L1, MAP3K9, AKAP6, ZNF813, DERL3, LMBRD1, PARVA, NME9, IGBP1, GORASP1, SAMD4A, ZFYVE1, BET1L, PVR, DHRS7, CNKSR3, TMEM43, EPHX1, CYP51A1, MARS2,
L1CAM, TRIM32, UNC50, ANKDD1A, CREBRF, PEX19, SVEP1, DOCK11, RABL2A, NQO1, L3HYPDH, CLK4, RSRP1, GATAD1, GSTM2, RCAN2, ASAH1, SEC16A, EZR, FAAP100, SUPT6H, MMRN2, FAM217B, RIMBP3B, CFAP70,
MVK, SHISA9, RNF113A, SLC4A3, CAPRIN2, TBC1D2, MINPP1, PRICKLE4, APBB3, CNST, LGR4, LRIG2, FGD4, MVP, OSCAR, MACIR, DXO, WWC1, RNF224, GLTP, ENTPD5, GBA2, TIRAP, SLC16A4, FZD5,
SACK1E, ELOVL1, H2AC25, ARHGEF28, SLC48A1, GLB1, EZH1, TNRC6B, NADSYN1, HOMER2, SLC50A1, TMTC3, PRR15L, RPL3, LMO7, JUN, GRHL3, CNEP1R1, OSR2, GNG10, NMNAT2, GRIN2C, APP, B4GALT7, TGFBR3,
KLF8, DNAAF1, ADGRG2, PLEC, EPAS1, PIGG, DPP10, PLEKHA6, GARIN1B, ABCB11, QARS1, B3GNT9, GPR137B, SLC20A1, ATP6AP1, IQANK1, EXOC6B, SYT16, DUSP8, DNAH5, ALDH3A1, SECISBP2L, ZNF552, RDH10, GLG1,
MED23, LAMP2, EN2, TARBP1, POLM, SPATA2, MAN2C1, MPZL2, H3C7, MICAL2, ABHD17C, FUCA1, GALNT1, CAV2, DNASE2, FOXE1, INPP5K, KANK1, STC2, H2BC4, PRICKLE1, DYNC1LI2, LETMD1, BOK, RNF19A,
PABPC1, LRRC41, SLC35A2, CD46, PLXNB1, PTGS1, SEC23IP, IRX3, ZNF687, FAM43A, ACSF2, KLF5, LY6G6C, WIPI1, NLRP4, SYNGR1, SLC9A7, MYOF, AMIGO1, SPINT1, ASS1, MAST4, MAML3, SH3RF1, GCLC,
ERGIC3, BMP6, CYRIA, COLEC11, LYPD6B, BAIAP2L2, CLCN1, CNGA1, SCEL, CLN3, TBC1D9, EHD1, TTYH1, EGFL7, DNASE1L2, HRNR, LDLR, FZR1, GJA5, WDR37, CYSRT1, NUPR1, SEC23A, LYRM9, H2BC12,
DLGAP3, TXNIP, CXXC1, GLOD4, CYP26B1, LPP, TBCC, UROS, SLC25A45, B3GNT3, PDPR, RABAC1, FYN, CPVL, EFNA5, ATP8B2, VPS13C, TFEB, TOB1, SPRR1A, MUC16, TMEM255B, ZNF622, SLC22A15, SRMS,
PTAFR, AOX1, ARSD, TMEM33, FCGR2B, RBM4B, NDST2, HDLBP, TUSC3, EME2, SARS1, SDCBP2, CUX1, TBC1D8B, MTHFD2, MTRES1, RAB3B, PTPRM, ARFGEF3, KIF13A, CALCR, CASP8, P2RX4, CDC42EP3, ATOSA,
YIPF5, CLSTN3, JMY, DTX2, PGRMC2, TMEM87B, HADHB, TSC22D3, KLRC4-KLRK1, FOXD2, SEZ6L2, SARAF, CLEC12A, RHOB, ABLIM1, GNAQ, PSD2, NOMO1, ANXA9, MEGF9, ORMDL3, SLC29A2, APMAP, UBR2, GLDC,
ASPH, DPH1, PTPN13, TNXB, CDH5, ZKSCAN1, ZBTB38, BLCAP, PLXNB3, SLC16A8, CRACR2B, SP8, C1S, SNPH, ERMP1, TIMM10B, LMO2, GMIP, TSGA10, RHOF, ARGFX, NECAB3, IVD, SEC13, ABCC11,
BIRC6, EIF2AK3, MCFD2, MIB2, TUBGCP6, SMIM43, SRGN, PLA2G12A, EXOC8, PLAU, MKLN1, SULT2B1, RING1, TIMP3, SYP, CCNL1, CLDN1, RAB25, HIVEP2, NPDC1, ALAS1, JAK2, ESYT2, SLC6A9, NEDD4,
NHLRC1, AP5Z1, ARHGDIB, MAN2A2, UBL4A, NDUFV3, SSR4, VSTM2L, C2orf92, OLFML3, ALDH3A2, PITRM1, WDR97, STAT3, SPIN3, NGF, TP53INP2, GOLPH3, EID3, ADGRF1, ERVV-2, MTMR3, YIPF1, GSTM5, KRT4,
PEF1, GOLGB1, CD59, ZNF462, RAB3A, LRBA, EMC3, IL1RAPL2, RTL8C, ZZEF1, GPR78, CITED4, KLHL24, LIN7B, STOM, USP36, CMBL, ARHGAP29, CAPN3, NAA30, DNAAF9, TMED3, FKBP14, CUEDC1, ACER2,
ATP6V0A1, SEMA7A, C6orf132, SUSD2, PAQR6, TTC7A, CYP4F8, SEL1L3, TSLIG3A, MYSM1, EPRS1, AMY2B, GATA2, TERF2IP, ALPP, HSD17B7, DEMA1, DSTN, AGXT, LSG1, SLC25A35, H4C15, TDRD15, FECH, ENC1,
ACOT4, IGF2, TADA2B, CYP1B1, PSCA, MTHFR, ASAP1, PICK1, MDGA1, TSPAN15, PHKB, KIAA0825, IRS2, NPNT, ITFG1, TRIM62, APBA1, GGPS1, WWP1, ITPR1, ZNF805, FAM219B, GNAI1, IRX6, CYP2D7,
KIFC3, SEC61A1, CHPF2, IL18, NUDT19, GCSAML, LAMB1, LAMC2, SLC12A9, LIN7C, PLLP, ALOX15B, FAT1, NEDD9, SLAMF7, JDP2, RAB4A, FRY, ASPDH, LMTK1, DOCK9, BSDC1, AHNAK, PCSK6, NECTIN4,
NPEPL1, BRD3OS, TMC5, SLC7A8, CCDC30, LAMB4, PLCE1, PAPOLG, SURF1, TNS3, CCDC57, COPG1, PHF1, LASP1NB, KMT2C, EXOC3L4, NR2C1, ZBTB42, SPRR3, SLC38A1, PTPN14, SLC25A30, ERLEC1, PCNX2, CYB5R1,
NDST1, ACE2, FAM50B, TGFA, IBTK, LMBR1L, ZNF784, C22orf23, NEURL4, ADAM23, DOCK5, ERGIC1, RAB18, GDE1, RNF149, RAB5B, HERPUD1, LYPLAL1, GABBR2, THSD7A, ETV5, RNF115, PAX9, FAM120B, FBXO36,
MGP, SLC35D2, SH3YL1, ESCO1, FBXO2, PCSK5, SUCO, ABCC10, ITGB4, ZNF837, SDC4, TMEM184A, LRSAM1, CPPED1, TP53I3, H2AC19, PIGL, LRRC8D, SNX15, UBN2, TRPM4, RBP5, RDH13, BAAT, MAP4K3,
TMEM214, DHCR24, OTUD6B, PRSS23, PEX11A, RUNDC1, BNIPL, CHORDC1, CPNE4, MORN3, CTF1, DNAJC30, PEAR1, PDXK, PLXNA1, WBP2, TMEM178B, ZDHHC3, ADAM10, TMEM175, PLA2G4F, ENDOD1, SMIM5, PTK6, NCOA4,
ITGA3, SRGAP2, GFOD1, ZBTB7C, NPHP3, ZNHIT2, LRATD2, PIK3C2B, ABCG2, CEP170, IFNAR1, SETBP1, ZNF251, ARID4A, APH1B, SRPRB, SGPP1, MYORG, SLC40A1, ABCC5, CCDC47, TMPRSS13, CYP4V2, CROT, ZNF783,
ESAM, INPP4B, TKFC, NANS, FAM8A1, ZNF750, VPS33B, GOLGA2, ACOT2, OGDHL, PALM2AKAP2, PRR35, MAN1B1, AKR1B10, JCAD, SLC35A3, RASL11B, ANXA8L1, RNF41, DDX5, LYN, CRK, FUT3, DDOST, SYNGR2,
ENPP5, AIG1, UPK2, GSDMC, IMPACT, MEGF6, GJB3, BICRAL, MKRN2OS, HMOX1, PNPLA1, TPRG1L, TFG, AHNAK2, CCDC9B, SRSF5, PTPRF, DNAH1, SLC2A11, ARID5B, TRIM74, DOCK3, RAB11FIP4, TIMCC, ASB11,
SPINK1, HMGCS1, CALCOCO1, OBSCN, UPK3B, SLC25A29, SLC39A13, AKTIP, CPEB2, RMND1, MXD1, SLC17A5, ACKR3, SIRAL2, DYNC1H1, METAP2, EPHA2, CCDC51, SS18L1, ANKRD52, RANBP2, OPLAH, CLCA2, SEMA3E, SYT15B,
SLC25A38, FAM107B, ACOX1, GJB4, PPM1H, KRIT1, ENTPD7, OR4K13, IGFBP5, LBHD1, ARF3, BMPR1B, NKIRAS2, TMEM132A, ACOXL, DDTL, TXN2, PSAT1, CCND3, LDHD, DUOXA1, GPT2, NAT9, DENND11, ZNF512B,
SPTLC3, SH3RF3, ATF6B, TBC1D3L, PDLIM1, NDFIP2, MAPT, C2orf15, FRMD6, FKRP, PCDHGA10

Down-regulated or lower (1219):
SRRM2, RAD51AP1, RPS6KA3, RNASEH2A, CENPK, STIP1, CKS2, RADIL, TTK, PTMA, CAPNS1, LMO4, ZNF41, BRD2, CTNNB1, DBF4B, CCDC14, PAPOLA, MAPK13, PCDHB11, PTK2, MRPS10, LARS1, MLLT1, PBRM1,
ZFYVE26, KIF2C, HSP90AB1, POLD2, SAYSD1, UBQLN4, SCLY, SYNM, CEP78, CENPH, MALL, SAMHD1, C21orf58, RIC8A, CDK16, CIAO2A, WBP11, SSPN, UPF2, WDHD1, DNAJC13, TJP2, LITAF, SLC25A15, IL27RA,
VPS26A, CHCHD2, WAC, G2E3, CENPF, DEK, HNRNPA2B1, METAP1D, MTOR, TPM3, TROAP, LRRFIP1, GABBR1, TMED8, MSN, PTBP3, SLC19A1, BUB1B, NLGN2, CSE1L, CDC25C, MAD2L1, LRCH1, DNAJC5, POLR1A,
TUBG1, CEACAM5, EIF4G1, STEAP3, SUMO2, HNRNPH3, RBM12, NONO, SSX2IP, NLRC5, APOBEC3B, NAT8, CENPO, ENO2, RUVBL1, RAB8A, CEP55, STMN1, DHX33, CCNB1, TAGLN2, SMC3, LDLR, NFYA, ZNF514,
VPS72, CCNB1IP1, TIPE1, PRG2, HOXA3, HNRNPM, LMNB1, KIDINS220, MTDH, RAB31, RESF1, TFDP1, CTDSPL2, CDCA7L, GMEB2, FEN1, AVL9, CALR, EPB41, TACC3, IQGAP3, DNA2, ACAA2, CBX1, INHBA,
ICOSLG, WFDC3, LIF, TPM4, UTP4, EIF3C, UBE2L3, FANCB, ANXA10, PMEPA1, TUBA1B, DESI2, CEP44, SRSF7, AHSA1, GLB1L2, U2SURP, CALM3, FBXO45, MYPN, ESRP1, RCC1, CTDSP2, DEPDC1B, PLXNA4,
KIF4A, SPEGNB, LRP8, UBR4, SRSF1, PCGF3, HSPA8, MCM7, CAPRIN1, LSM2, ATXN1, G3BP1, FANCA, ANXA5, HNRNPL, SMARCC2, ATG13, COQ3, VAC14, SREK1IP1, XPO7, GALNT15, LGALS8, ANKRD22, EMP2,
STRBP, ELL2, PCOLCE2, HSPB1, WWC2, HADHA, H2AZ1, CKAP5, NUP210, FOXC1, FAF1, KIF15, NCAPG2, SMC4, RALB, CSTF2, MRPL48, CFHR3, COLGALT1, LDLRAP1, TUBB6, YY1, CCNF, RHNO1, ERLIN1,
FLNA, COMMD2, DCAF7, PLEKHG2, SH3D19, ATF7IP, ATG5, PXDN, CCNA2, POLE, AGPAT1, CSNK1E, LIPT2, RANGRF, PPP1CC, CCT3, GLRX3, DLAT, NOP56, USP5, GPSM2, RACGAP1, AK4, CDK1, HROB,
FOSL1, DNAJC9, DLGAP5, PAIP2B, RTN4RL2, PER3, HBS1L, ZNF331, DSCC1, PRRC2A, NUF2, RAD17, NDC1, ATAD2, MARCKS, RPAP1, ATP11C, SLC43A3, TMEM109, SET, GPAT3, SRXN1, TRIOBP, RHOBTB3, ERCC6L,
NSD2, CPOX, CDKN3, SRSF2, BMP2K, HLTF, PAIP1, CHD6, PGAM4, RPSA, EIF5AL1, SFXN5, TTLL12, GALNT12, KCNK2, TAF5, MEIS2, CPSF6, DHFR, SEPTIN11, SPOP, NUCKS1, PRKX, NNT, ZNF22,
FOXN3, VPS16, RAB23, SLC25A22, APOLD1, TBC1D4, THOC3, DDX10, NRDC, ELOVL6, UBE2C, NSMCE4A, DIAPH1, GLO1, DHDDS, ANKIB1, MCM8, CPNE7, MAPKAP1, NSMF, FIGNL1, KIF14, DHTKD1, RAVER2, LEPROT,
PIF1, ADGRB2, PRNP, PTPN20, DNAJB11, WDR1, TOP1, CLN6, PRX, NRARP, RRM2, LRRC8A, ITPR3, TCAF1, CARD10, METTL9, MIS18BP1, EFTUD2, LARP1, PABIR2, ZMYND8, UBXN2B, MACROH2A1, STK39, CCNB2,
COBL, CKAP2L, SNRPA1, ESCO2, ILF2, RFC4, SMC1A, PPID, SGCE, RPS6KA1, CDK14, MYADM, RBM47, ANKS1A, R3HDM1, HSP90AA1, UQCRC1, CYTH1, LHX2, SLC25A3, HDGF, HMGB1, ENOX2, MIER3, EI24,
CD109, SMAP2, AIDA, RAD54L, BAG3, PSMA7, RET, PPT1, TUBA1C, ACOD1, IGFBP3, FANCM, SRRT, TUBB, MDC1, NUP35, NFIX, CEP20, C18orf54, KNSTRN, CHD3, KLK6, PPY, SLC25A13, BRCA1,
CIP2A, PHF21A, SLK, FOXM1, SPMIP5, EIF6, ARHGEF40, AP2B1, AP1S2, SACS, RAN, TSPAN13, RFC3, DDX11, ITGA5, TMEM64, RTKN2, DPEP2, FGD6, SERPINB6, COL15A1, GDI1, ADCY8, ASB1, LPCAT2,
SFXN3, SERTAD4, SLC12A7, CDC37, N4BP2, HMGB2, KIF18A, MUC5B, MLEC, NEURL1B, PDE8A, AMMECR1, PSMC3, CHAF1A, AURKA, HNRNPA3, RAB33B, NFIL3, CCNI, KRT17, HSP90B1, TGFBI, CAMK1D, RUFY1, SAAL1,
TPI1, ARAF, ABI1, MRPL37, RBBP7, ETFDH, CXCL8, CERK, GNPAT, MRPL35, ATP6V1C1, GEMIN4, SUN2, MKI67, PPP6R3, HNRNPK, SESTD1, XRCC4, MSH6, ARPC5, PCNA, HAUS1, WDR62, SMARCD2, ITPKB,
PRPS2, ANP32B, PBK, MCM3, NES, BGLAP, H3-3B, PHTF1, RCC2, PDS5B, NCAPD3, WDR3, PIK3CA, HOXC13, UBE2E3, DIO2, GMNN, TTLL4, IFT122, RBBP6, SSR3, SRPK1, KDM1A, NCOA7, VPS37B,
ETS1, THOC1, HDAC2, TGFBR1, PDCD7, TNNC1, HSPH1, METTL3, PLXND1, PHF5A, UHRF1, TMEM167A, TENT4B, MTHFD1, ZCCHC4, UBTF, DSG2, CENPU, AKAP12, BTRC, POLA1, VARS1, SLC45A3, KCNH8, NEK2,
COL4A6, IGLON5, PEG10, ZNF544, SPMAP2, LANCL1, PEX5, PLOD2, CDCA2, MYO18A, NPPC, UCHL1, KIFC1, ELP4, MYBL2, ZWILCH, ZBTB44, VCP, UBE2D3, RBM38, NUB1, MPHOSPH9, CDK2AP1, AURKB, SERINC3,
BAIAP3, SYTL4, CRACDL, NUP188, IARS2, POLE3, DIDO1, AKNA, C6orf141, KIF11, GABPB1, CENPA, LRRC40, CCT5, PPIL2, DDIAS, TIMELESS, ARL6IP1, IER2, PER1, MELTF, DOCK10, RNF213, HNRNPU, EPB41L2,
USB1, DIRAS1, AGO4, HDGFL3, MAP3K7CL, B4GALT1, EGR1, ACTR3, YWHAZ, SNRPC, YWHAH, CDC27, WASHC5, MZT1, CDCA7, KNL1, ARHGAP11A, UBXN2A, TFF1, IRAK2, SUN1, FADS2, CELSR2, HOXB6, GINS1,
UBE2A, SAP30, SRSF3, TEX2, PAICS, PKP4, PARP1, UBE2T, PADI4, ERLIN2, OIP5, PDS5A, TFAM, ANLN, DDB2, SASS6, SLFN5, SPC25, MALT1, HJURP, BCAN, HMGB3, SLCO3A1, B4GALNT1, EPHB2,
KIF20B, ECHDC1, MAGI1, EBNA1BP2, SLC29A1, CPNE2, CNTROB, ACOX2, SUV39H1, SPDL1, NPTX1, NAV2, NRBF2, B3GNT5, MIS18A, FBXO5, CNOT7, TMPO, NAP1L1, HNRNPUL1, LAS1L, CCDC15, TYMS, CHML, TMSB4X,
ERRFI1, MAFG, AZIN1, COMMD3-BMI1, DSPP, RHOA, GANAB, ODF2, PHF2, TXLNG, FN1, PTTG1, EXOSC9, WBP4, HP1BP3, MOCS2, SVIL, RSF1, FKBP4, SMAD6, NEK7, JHY, KLC1, DTX3L, LDHA,
AADAC, MICB, TNPO3, CENPN, NDE1, BAG2, ZMIZ1, BAZ1A, PPP2R5A, NUSAP1, TEF, NCOA3, SNX9, ISG20L2, SLC2A13, SPTB, EML4, RUMY4, SLC44A1, ID1, RAD54B, NCAPD2, CD22, KIF23, PLEKHA4,
DPY30, CENPM, CTSC, NUDT5, DEGS1, POLD3, RAI14, ZWINT, SGO2, DHX9, IPO9, CHEK2, SELENOI, TRERF1, TEAD2, GGA2, ILRUN, HMMR, GTSE1, PPP2R2D, SYNCRIP, HNMT, NEDD1, MYC, PSMA6,
E2F8, EXO1, GSPT1, TRIB1, SPC24, CDK8, RHPN2, AIMP2, TM9SF2, TPX2, PKN1, MTHFD1L, NUP107, POLD1, TRIM59, BASP1, RALA, KPNA2, ZCCHC2, GEMIN5, BUB3, CARM1, LRIG1, PIMREG, LAPTM4B,
ABI2, RASA3, CTNNAL1, HSD17B11, DUSP4, FOS, NASP, PLEKHH2, KLF7, MSH2, TCF7L1, NDC80, CWF19L1, DNM1, MRPL18, PALD1, CDCA8, SOX9, LBR, CDCA3, INCENP, KCTD3, DNAAF5, SAE1, TOMM5,
EXOC2, ACTL6A, DCPH1, PTPN12, ENAH, EEPD1, SERPINH1, NEIL3, KIF20A, DCLK1, ZNF266, GGH, PCNT, CHPT1, UGDH, HOMER2, ATL2, CASC3, SP4, TP53BP2, RRP1B, POLH, MRS2, SLC36A1, TNFRSF10D,
TCF12, SKA1, CUL1, PLP2, PADI2, BORA, FHOD1, TRAIP, RUMY2, CYP27C1, VANGL1, PPP2R5C, USP1, PSMD14, GINS4, PTPN11, HLA-A, NHSL1, CDK5RAP2, PTGES3, IGF2BP1, CENPW, MAP4, PGRMC1, USP28,
KIF21A, GMPS, PRKAA2, GAD1, TMBIM6, MTA2, LEO1, RAI1, KRI1, MCUB, DBF4, PRKDC, TBCD, EXTL3, PSMD4, ETV7, PRPF38B, GNAS, GPAM, COL4A5, HNRNPR, CLIC4, CD44, GPRC5B, CENPE,
NUAK1, HMGN2, SREBF1, NRSN2, ANP32E, QSER1, SPAG5, RAB27A, CDCA5, UBASH3B, CCT6A, SND1, PAFAH1B2, PCLAF, CBFB, SRBD1, RRM1, TEX10, MOB1A, CLIP2, PTBP1, UBB, SNX6, MUSK, GNG4,
KNTC1, SERP1, UCHL5, ARHGAP19, PRKD1, DIAPH3, PSRC1, AK2, ZNF274, LOC102724428, NME1, RBL1, IREB2, BPNT2, RFWD3, STK24, JPT1, BUB1, NUP62CL, LDHB, PCMT1, MNS1, EPHB6, TUBA4A, TXNDC12,
ALDH1L1, GLUL, ECT2, WWTR1, XRCC6, DNAAF10, SAP130, GINS2, PARP4, TRAP1, AFAP1, NRIP1, NCAPH, POC1A, CHORDC1, STK38, LRR1, MEX3A, PACSIN2, CD81, PFKP, YWHAQ, ZDHHC18, COL1A1, KAZN,
KCTD9, SLC25A39, ZNF300, PLIN2, NEFH, PHB1, PHF19, RUNX2, CDV3, AGPS, UBE2K, TOMM34, SLC2A10, FAM120A, ANXA1, TLR1, SBK1, COL5A1, PRR11, TRIP13, ODAD2, POLE2, SEMA6C, TFCP2, SLC25A23,
CALHM2, IPO5, TCF20, CBX3, TUBB4B, TNFRSF21, PTPRA, DENND6A, ADGRE5, FGF19, LTBP3, SMG7, UHMK1, SIRAL1, SAPCD2, SORD, TRIM16, MRPL58, SF3A1, CDC20, H2AX, CNOT11, SCRN1, RFC2, EIF4G2,
HECTD1, ENO1, SKA3, ZC3H18, CASK, POU2F1, PPM1G, ARHGEF25, DNAJA1, RANGAP1, SMARCC1, CDC25B, MCM4, ATP5F1A, ANP32A, GNPDA1, MAPRE1, MAP3K20, CRHBP, EED, SFRP1, LLGL1, NCS1, PEX3, FBL,
DNASE1, GALNT6, LIN9, PPP2R5D, HYLS1, NUP85, RHBDF2, MXI1, STIL, CKS1B, CXCL1, HIP1, MED22, C2orf69, SYT12, BLM, PHLDA1, TCOF1, ATPSCKMT, FZD7, MDK, PSMD2, ATN1, GRPEL2, PRPF38A,
TNRC6A, UGP2, MTPN, DRC10, CSNK2A2, JAG1, SHCBP1, PRC1, SMTN, LATS1, KMO, CDK4, AMER1, PRKD3, JPT2, TPP2, HNRNPA1, SACK1D, HSPA5, RASSF3, MELK, TOP2A, RBM14-RBM4, USP40, PLIN3,
MCM10, SH3BP1, BOLA2B, NAV1, SUPT16H, IDS, NPL, PPP1R15A, SERPINE2, SZRD1, UXT, OSBP2, PRRC2B, XRCC5, TUBGCP4, HES7, VOPP1, C4orf46, PRKRA, CYP26A1, FHL2, ZHX1, MBD4, SLC7A8, RIPK4,
CDC7, SUMO1, NR0B1, HMGA2, PUM2, NUP50, MTURN, PFAS, DBNDD2, PM20D2, CDC45, PA2G4, SSRP1, MED21, USP32, FANCD2, GDNF, SENP7, NINL, NUP205, UBA2, NDRG3, CFL2, AKR1B10, ARHGAP21,
YAP1, ARHGAP33, PLK4, EIF2AK1, VCL, SAMD4B, SYNE2, FANCI, UBQLN1, ITPRID2, YBX1, MRPS27, TAF7, CNTRL, IPO8, GAS2L3, HDAC4, SEPHS1, PUDP, SCLT1, ASPM, SEPTIN3, AXL, METTL4, DARS2,
BIRC5, IER3, CDC23, HELLS, HAUS7, CEP41, ZFP36L1, MYL12A, DNMT1, SPATS2L, STEAP4, CCDC34, KLF6, HNRNPH1, PSME4, CEP250, TARDBP, BBX, IRS1, BRWD3, HAUS2, CENPI, WDR76, ARAP3, DCPS,
RAB7A, IFITM3, CTBP2, DAXX, SBK2, SEC14L3, FCHO1, VSIG10L, RAD21, PKP2, IGSF10, KCNJ12, TSPYL4, USP39, NCAPG, SPTSSA, ITGB3BP, TUT4, GSTO1, TLR6, PHF6, FKBP5, JADE2, WASF2, SEC14L2,
ARL6IP6, RCN1, POM121C, CACYBP, EIF4EBP2, BRD7, DKK1, B3GALNT2, DYNLL1, TTF2, SEMA6B, RFC5, CKAP2, VDAC2, TBC1D31, PERP, STAC, BCCIP, RNF145, ATP8B3, CCT7, SLC29A4, DOT1L, ROCK1, GART,
MESD, RBM28, DLG5, SNRPF, IFT57, ZNF614, ZKSCAN2, PLTP, SERBP1, SEC14L1, HIPK1, KIF22, LIMCH1, CBL, CLPSL1, DEPDC1, MIB1, KLF12, SNAPC1, MCL1, CCDC25, TWSG1, WDR5, HPRT1, LMBR1,
CCSAP, MRTO4, CEACAM6, EZH2, ESPL1, PLEKHA5, HEBP2, ALCAM, RAVER1, MCM6, RAP1GAP, TTYH3, DDX39B, MLLT6, CMSS1, CPAP, RAD51, TMED10, PLK1

Set: GSE211215 1 V 0 PEMETREXED HUMAN
Study: GSE211215
